# LJP005 HT29 24H-SB590885-10

Organism: Homo sapiens
Source: Enrichr library LINCS L1000 Chem Pert
Set type: genes differentially expressed after treatment with a drug or compound
Resource: https://clue.io/

Up-regulated or higher (135):
- PDZK1IP1 (PDZK1 interacting protein 1)
- SC5D (sterol-C5-desaturase)
- WDR45 (WD repeat domain 45)
- RPS4Y1 (ribosomal protein S4 Y-linked 1)
- ERBB3 (erb-b2 receptor tyrosine kinase 3)
- BTG1 (BTG anti-proliferation factor 1)
- GOLGA8A (golgin A8 family member A)
- SPATA20 (spermatogenesis associated 20)
- TBC1D9 (TBC1 domain family member 9)
- WDR19 (WD repeat domain 19)
- CCPG1 (cell cycle progression 1)
- FOXO4 (forkhead box O4)
- NUPR1 (nuclear protein 1, transcriptional regulator)
- GSN (gelsolin)
- VDAC1 (voltage dependent anion channel 1)
- ASAH1 (N-acylsphingosine amidohydrolase 1)
- PDCD4 (programmed cell death 4)
- FOSL2 (FOS like 2, AP-1 transcription factor subunit)
- GLS (glutaminase)
- ADD3 (adducin 3)
- IDI1 (isopentenyl-diphosphate delta isomerase 1)
- SLC35E2B (solute carrier family 35 member E2B)
- ALDH1A1 (aldehyde dehydrogenase 1 family member A1)
- CCNG2 (cyclin G2)
- WLS (Wnt ligand secretion mediator)
- ORAI3 (ORAI calcium release-activated calcium modulator 3)
- SULT1A1 (sulfotransferase family 1A member 1)
- ELF3 (E74 like ETS transcription factor 3)
- ARMCX3 (armadillo repeat containing X-linked 3)
- VWA5A (von Willebrand factor A domain containing 5A)
- PTPRK (protein tyrosine phosphatase receptor type K)
- PROM1 (prominin 1)
- PPIC (peptidylprolyl isomerase C)
- PPP1R3C (protein phosphatase 1 regulatory subunit 3C)
- SAT1 (spermidine/spermine N1-acetyltransferase 1)
- HMOX1 (heme oxygenase 1)
- HLA-E (major histocompatibility complex, class I, E)
- CFB (complement factor B)
- ZHX2 (zinc fingers and homeoboxes 2)
- AKR1C1 (aldo-keto reductase family 1 member C1)
- H2BC5 (H2B clustered histone 5)
- SLPI (secretory leukocyte peptidase inhibitor)
- DDX3Y (DEAD-box helicase 3 Y-linked)
- TUBA1A (tubulin alpha 1a)
- MAF (MAF bZIP transcription factor)
- HPGD (15-hydroxyprostaglandin dehydrogenase)
- SPINK1 (serine peptidase inhibitor Kazal type 1)
- TRIM2 (tripartite motif containing 2)
- ANXA4 (annexin A4)
- MSMO1 (methylsterol monooxygenase 1)
- CYP4B1 (cytochrome P450 family 4 subfamily B member 1)
- OLFM4 (olfactomedin 4)
- HMGCS1 (3-hydroxy-3-methylglutaryl-CoA synthase 1)
- IFI6 (interferon alpha inducible protein 6)
- GSDMB (gasdermin B)
- FOLR1 (folate receptor alpha)
- C1RL (complement C1r subcomponent like)
- HMGCR (3-hydroxy-3-methylglutaryl-CoA reductase)
- RNF128 (ring finger protein 128)
- UCP2 (uncoupling protein 2)
- IDH1 (isocitrate dehydrogenase (NADP(+)) 1)
- SMPDL3A (sphingomyelin phosphodiesterase acid like 3A)
- L1CAM (L1 cell adhesion molecule)
- GPR137B (G protein-coupled receptor 137B)
- CD24 (CD24 molecule)
- GOLGA8B (golgin A8 family member B)
- PYCARD (PYD and CARD domain containing)
- SCD (stearoyl-CoA desaturase)
- PBLD (phenazine biosynthesis like protein domain containing)
- PIK3IP1 (phosphoinositide-3-kinase interacting protein 1)
- FGFR2 (fibroblast growth factor receptor 2)
- EFNA1 (ephrin A1)
- COL11A1 (collagen type XI alpha 1 chain)
- ANKRD10 (ankyrin repeat domain 10)
- ACKR3 (atypical chemokine receptor 3)
- MATN2 (matrilin 2)
- ALDH2 (aldehyde dehydrogenase 2 family member)
- SOX4 (SRY-box transcription factor 4)
- RARRES1 (retinoic acid receptor responder 1)
- TPD52L1 (TPD52 like 1)
- ALDOC (aldolase, fructose-bisphosphate C)
- SERINC5 (serine incorporator 5)
- INSIG1 (insulin induced gene 1)
- YPEL5 (yippee like 5)
- DNAJB2 (DnaJ heat shock protein family (Hsp40) member B2)
- KLHL24 (kelch like family member 24)
- LCN2 (lipocalin 2)
- SELENOP (selenoprotein P)
- TSPAN31 (tetraspanin 31)
- NPIPB3 (nuclear pore complex interacting protein family member B3)
- DEFB1 (defensin beta 1)
- MVP (major vault protein)
- TPP1 (tripeptidyl peptidase 1)
- BAZ2B (bromodomain adjacent to zinc finger domain 2B)
- ARMCX1 (armadillo repeat containing X-linked 1)
- AKR1C2 (aldo-keto reductase family 1 member C2)
- HBP1 (HMG-box transcription factor 1)
- BNIP3L (BCL2 interacting protein 3 like)
- BASP1 (brain abundant membrane attached signal protein 1)
- ELF1 (E74 like ETS transcription factor 1)
- FCGBP (Fc gamma binding protein)
- CAT (catalase)
- SEMA3C (semaphorin 3C)
- MMP7 (matrix metallopeptidase 7)
- SELENBP1 (selenium binding protein 1)
- MXI1 (MAX interactor 1, dimerization protein)
- ZKSCAN1 (zinc finger with KRAB and SCAN domains 1)
- TNFSF10 (TNF superfamily member 10)
- SEMA6A (semaphorin 6A)
- RHOQ (ras homolog family member Q)
- NEU1 (neuraminidase 1)
- SLC1A4 (solute carrier family 1 member 4)
- SH3BGRL (SH3 domain binding glutamate rich protein like)
- FAM13A (family with sequence similarity 13 member A)
- CITED2 (Cbp/p300 interacting transactivator with ED-rich tail 2)
- H2AC6 (H2A clustered histone 6)
- WIPI1 (WD repeat domain, phosphoinositide interacting 1)
- AKR1C3 (aldo-keto reductase family 1 member C3)
- RSRP1 (arginine and serine rich protein 1)
- VNN1 (vanin 1)
- BEX4 (brain expressed X-linked 4)
- MAGED2 (MAGE family member D2)
- ATP9A (ATPase phospholipid transporting 9A)
- RAB9A (RAB9A, member RAS oncogene family)
- PBXIP1 (PBX homeobox interacting protein 1)
- ASS1 (argininosuccinate synthase 1)
- GRAMD2B (GRAM domain containing 2B)
- WFDC2 (WAP four-disulfide core domain 2)
- DECR1 (2,4-dienoyl-CoA reductase 1)
- NMRK1 (nicotinamide riboside kinase 1)
- DDIT4 (DNA damage inducible transcript 4)
- REG1A (regenerating family member 1 alpha)
- ZNF91 (zinc finger protein 91)
- SCPEP1 (serine carboxypeptidase 1)
- TSC22D3 (TSC22 domain family member 3)

Down-regulated or lower (158):
ABCE1 AGPAT5 AMD1 ANP32E APOBEC3B AQP3 ASF1B ASPM ATAD2 AURKA AURKB BIRC5 BOP1 BRCA1 BUB1 BYSL CCDC86 CCL19 CCNA2 CCNF CDC20 CDC25A CDC45 CDC6 CDC7
CDCA3 CDCA4 CDCA8 CDK1 CDKN3 CDT1 CENPA CENPN CENPU CEP55 CHEK1 CHEK2 CKS1B CSE1L CTNNAL1 CTPS1 DBF4 DDX21 DKK1 DLGAP5 DSCC1 DTL EIF1AX EIF5A ENG
ENPP2 EREG EXO1 FABP5 FAM216A FANCI FEN1 FKBP11 FOSL1 FOXM1 GAL GINS1 GINS2 GPR37 HJURP HLA-DQB1 HMMR HPRT1 IER3 IFRD2 IPO5 KIF15 KIF20A KIF23 KIF4A
LAMP5 LDHB LMNB1 LMNB2 MAD2L1 MCM10 MCM2 MCM3 MCM4 MCM5 MCM6 MCM7 MELK MKI67 MRTO4 MTHFD1 MYBL2 MYC NCAPG NCAPH NDC80 NEK2 NFATC3 NLE1 NME1
NOLC1 NOP16 NOP56 NPM3 NUP210 ODC1 OIP5 P2RX5 PAICS PBK PEG3 PHLDA1 PIMREG PLK1 PLK4 POLD2 POLE2 POLR1G PPAT PRC1 PRIM1 PRMT1 PTGS2 PUM3 PUS7
RACGAP1 RAD51 RAD51AP1 RANBP1 RFC2 RFC3 RRM1 RRM2 RRP15 SEH1L SHCBP1 SKP2 SPC25 SRM SUV39H1 SYNCRIP TCL1A TIMM9 TIPIN TMEM158 TMPO TOP2A TPX2 TRIP13 TTK
TUBG1 TYMS UBE2C UBE2S UCK2 VRK1 YKT6 ZWINT
